Gene set: CPC002 HA1E 24H-aloisine a-10.0
Species: Homo sapiens
Database: Enrichr library LINCS L1000 Chem Pert
Set type: genes differentially expressed after treatment with a drug or compound
Resource: https://clue.io/

Up-regulated or higher (45):
- ABCA5 (ATP binding cassette subfamily A member 5)
- ABCA6 (ATP binding cassette subfamily A member 6)
- ADRB3 (adrenoceptor beta 3)
- AHNAK (AHNAK nucleoprotein)
- AKR1C1 (aldo-keto reductase family 1 member C1)
- ANAPC5 (anaphase promoting complex subunit 5)
- ANK1 (ankyrin 1)
- APLNR (apelin receptor)
- ATXN10 (ataxin 10)
- BTF3P11 (basic transcription factor 3 pseudogene 11)
- CA3 (carbonic anhydrase 3)
- CACNA1G (calcium voltage-gated channel subunit alpha1 G)
- CANT1 (calcium activated nucleotidase 1)
- CD1B (CD1b molecule)
- CNPY3 (canopy FGF signaling regulator 3)
- CRY2 (cryptochrome circadian regulator 2)
- DAG1 (dystroglycan 1)
- DDX27 (DEAD-box helicase 27)
- DNAJB2 (DnaJ heat shock protein family (Hsp40) member B2)
- DPT (dermatopontin)
- DRD1 (dopamine receptor D1)
- EHD1 (EH domain containing 1)
- ETF1 (eukaryotic translation termination factor 1)
- FXR1 (FMR1 autosomal homolog 1)
- GUCY2D (guanylate cyclase 2D, retinal)
- HNRNPDL (heterogeneous nuclear ribonucleoprotein D like)
- HOXA11 (homeobox A11)
- KCNJ12 (potassium inwardly rectifying channel subfamily J member 12)
- KIF22 (kinesin family member 22)
- MAP7 (microtubule associated protein 7)
- MAPRE3 (microtubule associated protein RP/EB family member 3)
- NPAS2 (neuronal PAS domain protein 2)
- NR0B1 (nuclear receptor subfamily 0 group B member 1)
- NR0B2 (nuclear receptor subfamily 0 group B member 2)
- NR4A3 (nuclear receptor subfamily 4 group A member 3)
- NRF1 (nuclear respiratory factor 1)
- NUBP2 (NUBP iron-sulfur cluster assembly factor 2, cytosolic)
- SEC63 (SEC63 protein translocation regulator)
- TLE1 (TLE family member 1, transcriptional corepressor)
- VAPB (VAMP associated protein B and C)
- ZNF787 (zinc finger protein 787)
- ZNF79 (zinc finger protein 79)
- ZNHIT2 (zinc finger HIT-type containing 2)
- ZNHIT3 (zinc finger HIT-type containing 3)
- ZNHIT6 (zinc finger HIT-type containing 6)

Down-regulated or lower (53):
AAGAB, ACSBG1, ADAM18, ADCY2, ADK, AKT1, AOX1, AP3D1, ASPH, BCLAF1, C11orf71, CARMIL1, CBFA2T2, CCDC59, CCL17, CCNH, CDC14A, CDH17, CEP135, CTDSP1, CYP2R1, CYP3A43, DBH, DHRS7, EDEM3,
EZH2, FAM234B, FN1, FNDC4, GGA2, IGHM, IL27RA, ITGA4, ITGA5, ITGA6, KCTD5, KIF5C, KLF9, KRT12, NOTCH1, NPR1, NPY, NRG1, POU5F1P4, PPAN, PPID, PPP2R5B, RBM15B, RGS2, SLC5A6,
SMNDC1, TSPAN6, ZNF821
